Set: GPR4 knockdown 96h A375
Species: Homo sapiens
Database: Enrichr library L1000 Kinase and GPCR Perturbations
Set type: genes differentially expressed after knockdown, knockout, mutation or overexpression of the named gene
Resource: https://clue.io/

Up-regulated or higher (300):
TOPORS, DHODH, TJP3, LZTS3, OR1F2P, MST1L, WRAP53, KMT2D, RRAGC, BRF1, MCL1, HCG9, ULK4, RAD52, CCT8L2, ARHGDIA, TRBC2, PLEKHH3, CACNA1E, FCRL2, FKBP1A, SARS2, HUWE1, IDH3B, MRPL46,
CELF1, PA2G4, IRF4, ZNF202, RGS12, LMTK2, TNK2, OR7E24, CNNM2, CD180, LHCGR, MTNR1B, PLA2G10, DLG4, MGC2752, TMEM121, POLRMT, TTTY15, NEU2, SSTR1, KIF25-AS1, ADNP2, LPAL2, TNFRSF8, MED28,
CEP68, BMP8A, RRP7A, HSBP1, PWP1, LILRA5, LZTS1, ESRRA, TBX10, TASL, NBR2, CDKN2D, TLE1, CYP2F1, ATP4A, NOP16, DRD4, DNAJC15, TPSAB1, LATS1, TREML2, FYCO1, ZNF217, ASMT, OGFR,
MEPE, SARDH, EBLN2, PTMA, DDX52, EIF3A, INPP5D, MED25, CHMP1A, KBTBD11, OR2B2, TOB2, CCNJL, FAM215A, LFNG, RAPGEF1, LCOR, ETV3, B3GAT3, MRM1, GPT, THAP3, MGAT5, CHD7, FOXL1,
KCNA10, TBC1D9B, PUM1, BTBD8, DNAJC4, FDXR, PDHX, CUL7, KEAP1, UTP3, ARHGEF17, DSTYK, OR12D3, ANKMY1, KCNIP2, PAX1, H1-1, EEF1AKMT2, ROCK1, VPS50, TNNI3K, OCLM, PSTPIP1, SLC25A10, PPARA,
ADCY9, DDB1, SEZ6L, EDEM2, FGF22, UBXN6, GPATCH1, ZNF79, CYP3A43, RPS24, SLC9A3, MASP2, NLGN1, ZC3H14, AP5Z1, LGALS14, CHRNE, APEX2, CRY2, JHY, ZCCHC14, PKLR, TAF7L, AAGAB, MIP,
PTMS, TCEAL4, LYPLA2, CAMK1D, SLC26A1, ECE1, MYC, PIWIL2, AKT2, NEUROG3, RUSC2, KRT33A, FZD10, TAF12, MYH14, ARHGEF38, CFAP69, AKAP6, DRC3, ZKSCAN5, ZNF484, ACBD3, MAP1A, WFDC8, AMDHD2,
ACTR5, KCNA4, WRAP73, TUBGCP2, LOC100131825, ADGRE2, SNRNP200, NDUFS7, CUEDC1, ZDHHC17, MLST8, GDF11, BICD2, BAG1, ADCYAP1R1, GRIA1, DACH1, CYTH4, OPRL1, DOC2A, ACR, ASIP, VAV2, SLC9A2, KCNJ9,
PPARG, NFKBIE, ZNF696, CCDC106, E2F3, GPR25, GNA11, DHRS12, TAS2R16, ZNF287, NFYA, GIT2, POU3F3, MAPK8IP3, RPL3L, KMO, PPP4R4, PPIP5K1, ASMTL-AS1, CYLC1, GPR50, PGLYRP4, RPL37, CBLIF, FAM120C,
KDM2A, MAPK4, FBXL15, SEC14L3, DET1, SPRY4, SUGP1, PAK4, TNPO2, DCAF4, GPX5, HOXB8, SLC12A4, DCAKD, PEF1, SERPINA1, TBL3, B9D2, OR2H2, NSUN7, SIGLEC8, OPN1SW, RBPMS, TCTN3, OXLD1,
HOXA7, MFAP5, MYO9B, DDX42, DUSP12, RPL23AP53, H4C7, SHH, KCNC2, OR7E36P, CBY1, PGPEP1, HPS6, RASAL2, GON4L, MZT2A, TCF7L2, CDADC1, TBKBP1, TUT7, RREB1, FRMPD1, CLCN6, FAM182A, CENPB,
UPF3A, RXFP3, BAIAP2L2, GOSR1, ASTN1, FOXB1, IVD, CES1P1, USP2, SCN8A, CC2D1A, TTLL5, LRP1B, NCOR1, SUPT5H, FN3K, DROSHA, FBP2, KCNQ3, HYDIN, ENTPD2, RHOH, RFC1, RPS25, MRM3

Down-regulated or lower (300):
AAAS, AASS, ACADVL, ACAT2, ACRV1, ADCY6, AGMAT, AHCYL1, AKT3, ANK1, ANK2, ANKRA2, ANXA2, ANXA7, AOX1, APOBEC1, APPBP2, APPL2, APTX, AQP2, ARL8B, ASCC2, AVL9, AVP, BIN2,
BLTP3B, BTD, BTN2A3P, BTN3A1, BYSL, C8ORF60, CALCB, CARD10, CARHSP1, CCDC170, CCNB1, CCND3, CCT5, CDC5L, CDK13, CDK2AP1, CEMIP, CENPA, CEPT1, CFAP70, CHMP5, CLASP1, CLCC1, CLEC11A, CLEC1A,
CLOCK, CMPK1, COA3, COG2, COL14A1, COPS7B, COX10, CRIPT, CRISPLD2, CRTAP, CTSA, CUL3, CUZD1, CYCS, CYP3A4, CYREN, DAZAP2, DCTN5, DGCR5, DHX58, DLK1, DNM1, DNM2, DPH5, DR1,
DRG2, DSCC1, DUT, DYNC1LI1, ECD, ELOVL1, EMD, EMSY, EPB41L5, ESPL1, ESRP2, ETAA1, EXOC5, EXOG, FAM149B1, FAM153A, FAM168A, FAM186A, FFAR2, FGF23, FLT3LG, FOXN3-AS2, FRS2, FTH1, GATAD1,
GLE1, GLI1, GLMN, GNG4, GOLGA2P5, GRK6, GRPR, GRWD1, GSTM2, H2AP, HAX1, HDAC7, HEATR3, HERC3, HERC4, HHIPL2, HIF1A, HLA-E, HOXC5, HSPA4L, IGHD, IQCB1, ITGB5, KCNC1, KCNH2,
KCNJ14, KDM4A, KIF22, KIT, KLF12, KLHL7, KLRD1, KLRK1, KPTN, KRT37, LEF1, LHPP, LHX3, LIN7B, LIPA, LIPE, LOC100128640, LOC100129648, LOC145678, LOC157627, LRP10, LYN, MAN1A2, MAP2K4, MAPK1,
MBTPS2, METTL8, MGST2, MINAR1, MINDY2, MKLN1, MLPH, MOXD1, MPL, MPP2, MR1, MRC2, MRPL57, MSTN, MTERF1, MTUS1, MUS81, MVK, MYOD1, NCAPD2, NCAPD3, NDRG4, NEK2, NHLH1, NIPAL2,
NKIRAS2, NKX6-1, NOL6, NSD3, OGG1, OR12D2, ORC4, OSBPL10, PARPBP, PBXIP1, PEX3, PGRMC1, PHF1, PHF2, PHKG2, PHTF2, PIDD1, PIGC, PIK3CA, PIK3R3, PIMREG, PKD1P1, PKD2L1, PLA2G5, PLEKHA4,
PLEKHA8P1, POLR2K, PPP2R1A, PPP5C, PRKCA, PROSER1, PRR14L, PRRX1, PRUNE1, PSG11, PSMB8, PSMB9, PSMD8, PSME3IP1, PTPN14, PYGM, RAB4B, RALGDS, RAP1A, RDH8, RECK, REEP5, RFPL2, RHD, RIMS3,
RNF39, RNH1, RPL32, RPS6KA3, RPS6KB1, RRH, SBNO2, SCAP, SCN1B, SCUBE3, SDF4, SEC13, SEC24D, SH3TC2, SIRT3, SLC1A5, SLC25A14, SLC31A1, SLC35B1, SLC35F6, SLC37A1, SLC5A2, SLC6A2, SLC9D1, SMG7,
SMO, SMPD1, SNRNP35, SNRPA, SNRPD3, SP100, SPTBN4, SREBF2, SSUH2, STAM, STK38, STUB1, STX11, STYXL1, SUPT7L, SUZ12, SV2A, TAP2, TBC1D2B, TBX5, TCAF1, TEDAR, TIMCC, TIMM10B, TM9SF3,
TMCO1, TMED9, TMEM106C, TMEM214, TMEM50A, TNFSF9, TNK1, TOR1A, TPGS2, TUBA1A, TUBD1, UBE2L6, UBE3A, URGCP, USO1, USP46, VAMP4, VIPR1, VPS45, WAS, ZNF208, ZNF37BP, ZNF480, ZSCAN32, ZZEF1
